Set: gentamicin-7237
Species: Homo sapiens
Database: Harmonizome dataset CMAP Signatures of Differentially Expressed Genes for Small Molecules
Set type: small molecule perturbation
Association: gene-small molecule associations by differential expression of gene following small molecule perturbation
Measurement: gene expression by microarray

Increased expression (99):
ACSL5, ADAM8, AJAP1, AK2, AKT2, AP1S1, AQP3, ARL4C, B3GALT4, BAX, BBS9, BCORL1, BDKRB2, BIRC7, BTRC, C2orf68, CASP2, CD58, CEACAM6, CHD5, CRY2, CTC1, DHX34, DNAI4, DOK4,
EFNA3, EYA3, FSCN3, FYB1, GAL, GIT2, GSK3A, HIRA, HMOX1, HOXC8, HOXD1, HSPA1L, HTR1F, IFT122, IGFBP5, IL1B, ING1, JAK2, KAT8, KCNC1, KCND3, KITLG, KLHL22, LIF, LIG4,
LSM14B, LTC4S, MLLT10, MMP14, MUSK, NFKBIB, NIPAL2, NME5, OMG, OR12D3, PDLIM5, PHC1, PIP, PLA2G6, POPDC3, PROX1, PTCRA, PTGDS, PTN, PTPN11, PTPN14, RBM3, RDH16, ROCK2, S100A8,
SAMD4A, SERPINA1, SIPA1L3, SLC12A4, SLC5A5, SMR3A, SNCG, SPHK2, SSPN, TCF4, TDRKH, TLN2, TLX2, TMOD1, TNK2, UBE2I, UBE3A, USP2, UTRN, VAMP1, WIPI2, ZNF286A, ZNF589, ZNF609

Decreased expression (98):
OR7E156P, PTDSS2, SIK1, CCDC88C, ERN2, ZNF573, SPAG7, IRAK4, RNF2, ZNF747, SRPX, DUSP2, KIF13B, MUC3A, S100A4, BCAS1, C9orf40, H2BC17, LHX1, CDKL3, RIN2, RANBP17, PLEKHA6, ZNF141, SEMA4D,
ENTREP3, GNG4, ZNF586, ELOVL4, CRLF1, MICAL1, WARS2, SCAI, ZNF468, ASTN2, USB1, RNASEH2B, LINC00339, KLHL36, IGSF1, CAPG, GID4, SUZ12P1, ZNF623, TDRD1, ARHGAP45, BFSP1, CIRSR, NEK11, KAT2A,
SLC12A8, FOXRED2, CCT6B, STAG3L1, LYPLA2P1, COG4, CHST12, MB, PPIP5K1, PRICKLE3, RNF126P1, RPGR, KCNK15, ZNF768, REM1, SLC35F5, ROM1, VGF, RAB11FIP5, ZNF574, ZNF16, ZNF552, SH2D4A, PCDHGB5, SLC6A14,
FBXO2, SLC9A1, TEP1, CLCF1, MAGI1, ABHD14A, TOM1, MAP3K6, SAMD9, GMEB1, SNIP1, BRAF, STAG3, PSME3IP1, CLDN15, ENTPD7, RFX7, USP27X, IRF6, SIPA1, GPR19, MAB21L4, PUS3
